Gene set: Erα Type-Specific Requirements Function-1 GSE103664 1
Species: Mus musculus
Database: Enrichr library RNAseq Automatic GEO Signatures Mouse
Study: GSE103664
Set type: genes differentially expressed between conditions of a GEO RNA-seq study

Up-regulated or higher (250):
Abcb9, Abhd8, Ablim1, Acot7, Acsbg1, Adgre5, Adprm, AI467606, Akap13, Ankrd23, Ankrd44, Ap1s2, Arap2, Arhgap26, Arhgap4, Arhgap9, Arhgdib, Arl6ip1, Armc7, Arpc1b, Arpc2, Batf, BC021614, Bcl11b, Bcl2a1d,
Bin2, Card11, Casp1, Casp3, Ccnd2, Ccr5, Cd2, Cd247, Cd37, Cd48, Cd84, Cdc25b, Cdc42se2, Cdkn2c, Cds2, Chst2, Cmas, Cmip, Coro1a, Coro7, Crnkl1, Cst7, Ctla4, Cxcr3, Cyfip2,
Cytip, Cyth4, Def6, Dock11, Dock2, Dock5, Dok2, Elmo1, Emp3, Epb41, Epsti1, Fam78a, Fcho1, Fermt3, Fli1, Fnbp1, Frmd8, Fyn, Rgs16, Gimap1, Glipr1, Glrx, Gltp, Gm13237, Gm7336,
Gm8369, Gmfg, Gna15, Gnai2, Gng2, Gpr171, Gpr174, Gpr68, Gpsm3, Gramd4, Grap, Grk6, Gsdmd, Gvin1, Gvin2, Gvin3, Gvin4, Gzmk, H2-T22, H60b, Havcr2, Hcls1, Hmgb2, Igflr1, Ikzf1,
Il16, Inpp5d, Iqgap2, Irf8, Itgax, Itk, Itpk1, Jak2, Jak3, Elk3, Kdm2b, Klk8, Klrd1, Klre1, Laptm5, Lasp1, Lck, Lcp2, Lef1, Lfng, Limd2, Lime1, Lmnb1, Lrch4, Lsp1,
Lta4h, Ltb, Ly9, Lypla2, Macroh2a1, Map4k1, Map4k2, Mast3, Mical1, Mknk2, Ms4a4b, Ms4a6b, Mx1, Myl12b, Myo1f, Ncf1, Ncf4, Nckap1l, Ncoa3, Nin, Nkg7, Nmrk1, Nosip, Nsmaf, Ntan1,
Orai1, Parvg, Pcnt, Pgap6, Pglyrp2, Phf11b, Pik3cd, Pik3r5, Pip4k2a, Pkn1, Plaat3, Plcg1, Plcl2, Rpa2, Ppp1r18, Ppp4c, Prex1, Prf1, Prkacb, Prkcq, Prrc2b, Psmb10, Psme1, Pstpip1, Ptp4a3,
Ptprc, Ptprcap, Rab19, Rab37, Rab4b, Rab8b, Rabep2, Rac2, Rad9a, Rapgef6, Rasgef1a, Rasgrp1, Rasgrp2, Rassf5, Rbck1, Rftn1, Rgs14, Rinl, Rnf125, Rnf157, RP23-41B18.5, S100a13, S100a4, S1pr4, Sash3,
Sdcbp2, Sdf4, Selplg, Sema4d, Sla, Septin1, Serpinb9, Sh2d1a, Sh3bgrl3, Sh3kbp1, Shisa5, Skap1, Slain1, Slfn1, Snx20, Soat2, Sp100, Spn, Sri, St6galnac4, Stat4, Stk10, Stk17b, Synrg, Taok3,
Tgfb1, Themis, Themis2, Thy1, Tmem71, Tmsb4x, Tnfaip3, Tnfrsf18, Tpst2, Trbc1, Tspan13, Ttc39b, Twf2, Ubash3a, Ubxn11, Unc13d, Usf1, Vasp, Vav1, Vsir, Was, Wipf1, Zcchc18, Zdhhc7, Zfp53

Down-regulated or lower (250):
9130008F23Rik, AC244694.1, Ackr4, Acta2, Actg2, Actn1, Ajuba, Alpl, Amotl1, Arhgef17, Arhgef19, Arhgef25, Arhgef40, Arhgef9, Arpin, Arvcf, Arxes1, Auts2, Azin2, Bambi, Bcam, Bdnf, Bmp7, Bok, Brinp3,
Cacnb4, Cadm1, Cbr2, Cd9, Cdcp1, Cdh3, Celsr2, Cnksr1, Cnmd, Cnn1, Cntfr, Cntn2, Col17a1, Col4a6, Colgalt2, Cpa3, Crlf1, Cryab, Csad, Csdc2, Csrp1, Ctf1, Ctnnal1, D830030K20Rik, Dact3,
Dennd2c, Dll1, Dsp, Dstn, Echdc2, Efna5, Eogt, Epha1, Epha2, Ephb1, Eps8l2, Errfi1, Fam169a, Fblim1, Fermt2, Fgf1, Fgfr1, Fgfr2, Fgfrl1, Fhdc1, Fmod, Fndc4, Fosl1, Fxyd3, Fzd7,
Gas1, Gas6, Gjb3, Gm10406, Gm8113, Gnaq, Gpr179, Gpr3, Grk3, Gsto1, Hmgn3, Hpcal4, Hr, Htr1d, Hunk, Hyal1, Id4, Ifnlr1, Ift172, Ift81, Igf1r, Igfbp2, Igsf3, Il23r, Inava,
Irag1, Irx4, Itga3, Jag2, Jph2, Kcnip3, Kctd3, Kctd4, Kif6, Kifc3, Klf5, Krt14, Krt17, Krt23, Krt5, Lamb3, Lamc2, Large2, Lgals7, Lgr5, Lgr6, LHFP, Liph, Lmo4, Lmod1,
Lmx1b, Lrfn4, Lrrc75b, Ltbp2, Macrod2, Map3k6, Matn4, Mkx, Mn1, Msrb3, Mtcl1, Mtss1, Myh11, Myl9, Mylk, Myo1d, Nebl, Nexn, Nfib, Nfix, Nkd1, Nnat, Arc, Npas3, Npr2,
Nr1d1, Nr6a1, Nrbp2, Nrtn, Ntng1, Ntrk3, Oxtr, Pak3, Palld, Paqr6, Pard6g, Pawr, Pbx1, Pcbd1, Pdgfa, Pdlim3, Pdlim7, Perp, Phldb1, Phyhip, Pik3r2, Piwil2, Pkp1, Plce1, Plch2,
Plek2, Plekhb1, Pnck, Porcn, Ppp1r12b, Prkg1, Pgf, Pthlh, Ptov1, Pxdc1, Tns1, Rap1gap, Rassf10, Rassf9, Rbpms, Rem2, Rhod, Rin1, Rnf128, Rnf39, RP24-160I20.1, Rtkn, Rtn1, Rtn4r, Sack1g,
Schip1, Scx, Sdk2, Serpinb5, Sfn, Sh3bgr, Slc22a17, Slc2a4, Slc47a1, Slc6a8, Smtn, Snai2, Snph, Sobp, Sorbs1, Sostdc1, Sox13, Speer4d, Sphk1, Stac2, Stx3, Syde2, Synm, Tagln, Tcf7l2,
Tead3, Tfap2c, Tgfb1i1, Tjp2, Tmem117, Tmem132a, Tmem278, Tns3, Tpm1, Trim29, Trnp1, Unc80, Usp2, Vash2, Vldlr, Vnn1, Vwa1, Wfdc12, Wnt10a, Wnt11, Wwc1, Yap1, Zbtb10, Zfp296, Zfyve9
